Gene set: PCNX3
Species: Homo sapiens
Database: Harmonizome dataset CM4AI KOLF21J CRISPRi Gene Perturbation Atlas
Description: pecanex 3 (NCBI Entrez Gene Database, 399909)
Set type: gene perturbation
Association: gene-gene perturbation associations by differential expression of gene A following perturbation of gene B
Measurement: gene expression by RNA-seq

Increased expression (281):
PRB4 FAM167A CDH5 AKAP14 SLC26A9 ADGRE3 NPPC SCN2B KNG1 GNLY BSND CYP2E1 TXNDC8 CRB1 C1orf116 BTN3A3 ALB PCDHA5 LIPG GUCA1B TAS2R5 SBK3 GJA5 TMPRSS11D COL7A1
HMGCLL1 ZNF285 ENPP6 AGTR1 CD96 KIRREL2 TNFSF15 UMOD RAPSN ADAMTSL2 SFTPD PCDH9 TDRD1 TMEM217 SMIM5 ZNF324B TTLL2 DPPA3 YY2 LONRF1 S100A5 TREML1 SLC9C2 SERF1A TUBB4A
LRRC52 SLC22A13 FAM90A1 COL16A1 HSD3B7 TUBB1 TUBB8 OPRL1 FAM86B2 GYPE C19orf67 MYCT1 FBLN5 CRYGC SPMAP2L CIROP CABCOCO1 LOC122539214 ANGPTL8 USP6 UNC93A YPEL4 GPX2 ALX4 ELOVL3
KRT86 KLHDC7B TMPRSS7 TMEM190 SLC49A3 ERFE SPATA31F3 DNAAF19 MAP3K4-AS1 CSP2 C17orf114 SPAAR ACP7 FYB2 SERTM2 EZHIP MUCL3 TEX46 CHCT1 DUSP29 WNT16 IMPG1 PIK3AP1 TLR2 NHLRC4
TACSTD2 HCN2 FAM178B CATSPERD SP140 CALCA CD48 BICD2 CHRD TSGA10IP BIK RSPH14 MIP MAGIX KCND3 ABO OR7D2 CNTN5 DYNAP OR10AG1 FAM131C PGA5 C9 FAM186A PRR18
TBX6 SLC9A2 TUBA3D ABCA13 CLRN3 ANKRD63 DCLK3 CALHM2 SLC6A17 NPFFR1 SLC6A12 PSKH2 CCDC22 RSPH10B C2CD4D PCDHGA3 ANKFN1 PIH1D2 KLHL6 TNR STMND1 PRAM1 TBC1D28 TBC1D21 TMIGD3
MAGEB17 ALAS2 ZNF365 PCDHGB2 AKR1B15 ZNF541 SV2C HCRT ALOXE3 RRH CHERP TSPAN19 GPR150 RIN1 OPTC KCNA7 ADCY4 ARHGAP40 CPN1 ZBTB7C STRC GOLGA8H FOXS1 UPK1B MYADML2
NKX6-2 TRIM7 PCDH12 PATE4 PCDHA13 KLK4 FSHR CRYBA1 SPHKAP ZNF510 LY9 PRTN3 CA5A SLC38A3 RGS4 ART1 PF4V1 TMPRSS15 AGBL4 STK32C PITX2 THEM5 SEC16A ADAMTS18 ERAP2
LKAAEAR1 IRX4 CEACAM20 LANCL3 TGM2 NELL1 OR14A2 CDCP2 TEX35 LOXL4 RTN4RL1 SLC37A2 ZBED6 TSHZ1 ASGR2 POTEJ DEFB134 HOGA1 OR4D9 PIK3C2G THSD1 HMX2 KCNH8 PATE3 TMEM86B
HARBI1 KRTAP5-2 TLDC2 PPEF1 CYTL1 MED31 C1orf202 SAMD14 C1orf115 GIPC2 ARHGAP1 PADI4 HS3ST1 RENBP IKZF1 CDKN2AIP LDLRAD3 CCDC158 RAD21L1 SIRT5 NUP50 HRH2 ERP44 TCN2 UQCRFS1
CDH1 ZCCHC10 EPHA2 UQCR10 UTP6 ASXL1 TXNDC12 MYNN LRRC2 KDM5C ZW10 ZNF334 GRTP1 PGBD5 MEMO1 GDE1 MRPL35 TAF11 CD44 APEX2 MIMS1 INA KANK2 DIAPH1 AKAP10
FPGS PEAK1 ATXN2L SMG1 CACNG6 ST6GALNAC6

Decreased expression (126):
- TEKTIP1 (tektin bundle interacting protein 1)
- PARP10 (poly(ADP-ribose) polymerase family member 10)
- MX2 (MX dynamin like GTPase 2)
- ZBTB32 (zinc finger and BTB domain containing 32)
- ZNF699 (zinc finger protein 699)
- OXT (oxytocin/neurophysin I prepropeptide)
- CDC73 (cell division cycle 73)
- DERL1 (derlin 1)
- SLC22A4 (solute carrier family 22 member 4)
- TMT1B (thiol methyltransferase 1B)
- BTBD18 (BTB domain containing 18)
- POPDC3 (popeye domain cAMP effector 3)
- KCNK12 (potassium two pore domain channel subfamily K member 12)
- POTEI (POTE ankyrin domain family member I)
- SCN3B (sodium voltage-gated channel beta subunit 3)
- KPNA7 (karyopherin subunit alpha 7)
- NANS (N-acetylneuraminate synthase)
- AMIGO2 (adhesion molecule with Ig like domain 2)
- USP50 (ubiquitin specific peptidase 50)
- RSPO2 (R-spondin 2)
- CACNG5 (calcium voltage-gated channel auxiliary subunit gamma 5)
- LRATD1 (LRAT domain containing 1)
- TENT5C (terminal nucleotidyltransferase 5C)
- SEPTIN4 (septin 4)
- ETFRF1 (electron transfer flavoprotein regulatory factor 1)
- SATB1 (SATB homeobox 1)
- CYP2C8 (cytochrome P450 family 2 subfamily C member 8)
- IGSF23 (immunoglobulin superfamily member 23)
- PXDC1 (PX domain containing 1)
- SPAG4 (sperm associated antigen 4)
- PGF (placental growth factor)
- ZNF576 (zinc finger protein 576)
- AXDND1 (axonemal dynein light chain domain containing 1)
- ZNF175 (zinc finger protein 175)
- CCDC110 (coiled-coil domain containing 110)
- SLC5A2 (solute carrier family 5 member 2)
- ECEL1 (endothelin converting enzyme like 1)
- TMEM191C (transmembrane protein 191C)
- PF4 (platelet factor 4)
- GET4 (guided entry of tail-anchored proteins factor 4)
- EME1 (essential meiotic structure-specific endonuclease 1)
- SYT4 (synaptotagmin 4)
- PCDH19 (protocadherin 19)
- SCT (secretin)
- ADAP1 (ArfGAP with dual PH domains 1)
- EFCAB10 (EF-hand calcium binding domain 10)
- LDLRAD2 (low density lipoprotein receptor class A domain containing 2)
- PCDHGA1 (protocadherin gamma subfamily A, 1)
- KRIT1 (KRIT1 ankyrin repeat containing)
- TYSND1 (trypsin like peroxisomal matrix peptidase 1)
- LMOD1 (leiomodin 1)
- SLC22A23 (solute carrier family 22 member 23)
- INF2 (inverted formin 2)
- B9D1 (B9 domain containing 1)
- ZFR2 (zinc finger RNA binding protein 2)
- PRIM1 (DNA primase subunit 1)
- ITGA4 (integrin subunit alpha 4)
- ZNF544 (zinc finger protein 544)
- KLF4 (KLF transcription factor 4)
- NTF4 (neurotrophin 4)
- HERC4 (HECT and RLD domain containing E3 ubiquitin protein ligase 4)
- GLCE (glucuronic acid epimerase)
- ARHGAP6 (Rho GTPase activating protein 6)
- MCM8 (minichromosome maintenance 8 homologous recombination repair factor)
- COX6C (cytochrome c oxidase subunit 6C)
- TBC1D10A (TBC1 domain family member 10A)
- C1orf210 (chromosome 1 open reading frame 210)
- PDP2 (pyruvate dehydrogenase phosphatase catalytic subunit 2)
- PNKP (polynucleotide kinase 3'-phosphatase)
- ARSJ (arylsulfatase family member J)
- KCNN2 (potassium calcium-activated channel subfamily N member 2)
- FBLL1 (fibrillarin like rRNA 2'-O-methyltransferase 1)
- NCF2 (neutrophil cytosolic factor 2)
- MARCHF9 (membrane associated ring-CH-type finger 9)
- TMX2 (thioredoxin related transmembrane protein 2)
- FER1L5 (fer-1 like family member 5)
- UBR7 (ubiquitin protein ligase E3 component n-recognin 7)
- KLHL11 (kelch like family member 11)
- STXBP5L (syntaxin binding protein 5L)
- ERC2 (ELKS/RAB6-interacting/CAST family member 2)
- FIG4 (FIG4 phosphoinositide 5-phosphatase)
- IFT43 (intraflagellar transport 43)
- PAK5 (p21 (RAC1) activated kinase 5)
- OSBP (oxysterol binding protein)
- CACTIN (cactin, spliceosome C complex subunit)
- SCUBE1 (signal peptide, CUB domain and EGF like domain containing 1)
- DXO (decapping exoribonuclease)
- FOXO4 (forkhead box O4)
- NSMAF (neutral sphingomyelinase activation associated factor)
- CAMKMT (calmodulin-lysine N-methyltransferase)
- TLNRD1 (talin rod domain containing 1)
- COG6 (component of oligomeric golgi complex 6)
- ADPRM (ADP-ribose/CDP-alcohol diphosphatase, manganese dependent)
- SNW1 (SNW domain containing 1)
- GALNT8 (polypeptide N-acetylgalactosaminyltransferase 8)
- SNURF (SNRPN upstream open reading frame)
- RPAIN (RPA interacting protein)
- TNFRSF12A (TNF receptor superfamily member 12A)
- ARL6IP4 (ARF like GTPase 6 interacting protein 4)
- OTUD7B (OTU deubiquitinase 7B)
- HM13 (histocompatibility minor 13)
- VARS2 (valyl-tRNA synthetase 2, mitochondrial)
- FASTKD1 (FASTK mitochondrial RNA regulator 1)
- STUB1 (STIP1 homology and U-box containing protein 1)
- TRIP4 (thyroid hormone receptor interactor 4)
- MACROD1 (mono-ADP ribosylhydrolase 1)
- TOB2 (transducer of ERBB2, 2)
- PDE4DIP (phosphodiesterase 4D interacting protein)
- RHBDL3 (rhomboid like 3)
- RAB2B (RAB2B, member RAS oncogene family)
- MAST1 (microtubule associated serine/threonine kinase 1)
- PRKD1 (protein kinase D1)
- METTL14 (methyltransferase 14, N6-adenosine-methyltransferase non-catalytic subunit)
- BMPR2 (bone morphogenetic protein receptor type 2)
- MINDY1 (MINDY lysine 48 deubiquitinase 1)
- ZNF483 (zinc finger protein 483)
- RBM26 (RNA binding motif protein 26)
- NDRG3 (NDRG family member 3)
- RASD2 (RASD family member 2)
- LCAT (lecithin-cholesterol acyltransferase)
- PCDHA4 (protocadherin alpha 4)
- PDE6B (phosphodiesterase 6B)
- TBC1D9 (TBC1 domain family member 9)
- WSB1 (WD repeat and SOCS box containing 1)
- VBP1 (VHL binding protein 1)
- CTNNB1 (catenin beta 1)
